CPC006 NCIH1694 6H-piplartine-10.0
Homo sapiens, Enrichr library LINCS L1000 Chem Pert

Set type: genes differentially expressed after treatment with a drug or compound
Resource: https://clue.io/

Up-regulated or higher (81):
- ACAA2 (acetyl-CoA acyltransferase 2)
- ADH5 (alcohol dehydrogenase 5 (class III), chi polypeptide)
- ANKRD36BP2 (ankyrin repeat domain 36B pseudogene 2)
- AP1S1 (adaptor related protein complex 1 subunit sigma 1)
- ASIC2 (acid sensing ion channel subunit 2)
- ATP5F1D (ATP synthase F1 subunit delta)
- C2CD2L (C2CD2 like)
- C5 (complement C5)
- CACNB2 (calcium voltage-gated channel auxiliary subunit beta 2)
- CALM3 (calmodulin 3)
- CAV1 (caveolin 1)
- CAV2 (caveolin 2)
- CBLB (Cbl proto-oncogene B)
- CD44 (CD44 molecule (IN blood group))
- CDC40 (cell division cycle 40)
- CEP104 (centrosomal protein 104)
- CLEC16A (C-type lectin domain containing 16A)
- CLN5 (CLN5 lysosomal BMP synthase)
- CLU (clusterin)
- COPZ1 (coat protein complex I subunit zeta 1)
- CYP1A2 (cytochrome P450 family 1 subfamily A member 2)
- DERA (deoxyribose-phosphate aldolase)
- DICER1 (dicer 1, ribonuclease III)
- DTNA (dystrobrevin alpha)
- DUSP6 (dual specificity phosphatase 6)
- DYNLT3 (dynein light chain Tctex-type 3)
- ERBIN (erbb2 interacting protein)
- ESR1 (estrogen receptor 1)
- FOXC2 (forkhead box C2)
- GABBR2 (gamma-aminobutyric acid type B receptor subunit 2)
- GRIK1 (glutamate ionotropic receptor kainate type subunit 1)
- GTF2E2 (general transcription factor IIE subunit 2)
- HAVCR1 (hepatitis A virus cellular receptor 1)
- HEMK1 (HemK methyltransferase 1, mitochondrial release factors N(5)-glutamine)
- HSP90B1 (heat shock protein 90 beta family member 1)
- HSPH1 (heat shock protein family H (Hsp110) member 1)
- IFNGR1 (interferon gamma receptor 1)
- IGHM (immunoglobulin heavy constant mu)
- IL6ST (interleukin 6 cytokine family signal transducer)
- ITGB5 (integrin subunit beta 5)
- ITGB6 (integrin subunit beta 6)
- MEIS3P1 (Meis homeobox 3 pseudogene 1)
- MELK (maternal embryonic leucine zipper kinase)
- MIA2 (MIA SH3 domain ER export factor 2)
- MRPL24 (mitochondrial ribosomal protein L24)
- NBR1 (NBR1 autophagy cargo receptor)
- NCR3 (natural cytotoxicity triggering receptor 3)
- NFIB (nuclear factor I B)
- NOS2 (nitric oxide synthase 2)
- NREP (neuronal regeneration related protein)
- PCMT1 (protein-L-isoaspartate (D-aspartate) O-methyltransferase)
- PHGDH (phosphoglycerate dehydrogenase)
- PLCB3 (phospholipase C beta 3)
- POLR1HASP (POLR1H antisense, pseudogene)
- PRKCI (protein kinase C iota)
- PTK2B (protein tyrosine kinase 2 beta)
- PTPRF (protein tyrosine phosphatase receptor type F)
- SLC25A4 (solute carrier family 25 member 4)
- SLC35A1 (solute carrier family 35 member A1)
- TDRD3 (tudor domain containing 3)
- TJAP1 (tight junction associated protein 1)
- WASHC3 (WASH complex subunit 3)
- ZNF586 (zinc finger protein 586)
- ZNF783 (zinc finger protein 783)
- ZNF787 (zinc finger protein 787)
- ZNF79 (zinc finger protein 79)
- ZNF839 (zinc finger protein 839)
- ZNF84 (zinc finger protein 84)
- ZNF93 (zinc finger protein 93)
- ZNHIT1 (zinc finger HIT-type containing 1)
- ZNHIT2 (zinc finger HIT-type containing 2)
- ZNHIT3 (zinc finger HIT-type containing 3)
- ZNHIT6 (zinc finger HIT-type containing 6)
- ZNRF4 (zinc and ring finger 4)
- ZP2 (zona pellucida glycoprotein 2)
- ZPBP (zona pellucida binding protein)
- ZRSR2 (zinc finger CCCH-type, RNA binding motif and serine/arginine rich 2)
- ZSCAN12 (zinc finger and SCAN domain containing 12)
- ZSCAN16 (zinc finger and SCAN domain containing 16)
- ZYX (zyxin)
- ZZEF1 (zinc finger ZZ-type and EF-hand domain containing 1)

Down-regulated or lower (73):
- ABCC6 (ATP binding cassette subfamily C member 6)
- ABCC8 (ATP binding cassette subfamily C member 8)
- ADCK2 (aarF domain containing kinase 2)
- ALDH1L1 (aldehyde dehydrogenase 1 family member L1)
- ANKRA2 (ankyrin repeat family A member 2)
- AP2S1 (adaptor related protein complex 2 subunit sigma 1)
- APOBEC3G (apolipoprotein B mRNA editing enzyme catalytic subunit 3G)
- APOC4 (apolipoprotein C4)
- APOOL (apolipoprotein O like)
- ARHGAP25 (Rho GTPase activating protein 25)
- ASAP3 (ArfGAP with SH3 domain, ankyrin repeat and PH domain 3)
- ASF1A (anti-silencing function 1A histone chaperone)
- ASGR2 (asialoglycoprotein receptor 2)
- ASH1L (ASH1 like histone lysine methyltransferase)
- ATP6V0E1 (ATPase H+ transporting V0 subunit e1)
- BABAM2 (BRISC and BRCA1 A complex member 2)
- BBS7 (Bardet-Biedl syndrome 7)
- BCAT2 (branched chain amino acid transaminase 2)
- BIRC3 (baculoviral IAP repeat containing 3)
- BLMH (bleomycin hydrolase)
- BNIP3L (BCL2 interacting protein 3 like)
- BRCA2 (BRCA2 DNA repair associated)
- CCDC33 (coiled-coil domain containing 33)
- CCL22 (C-C motif chemokine ligand 22)
- CDC14B (cell division cycle 14B)
- CDHR1 (cadherin related family member 1)
- CDK10 (cyclin dependent kinase 10)
- CEACAM1 (CEA cell adhesion molecule 1)
- COG2 (component of oligomeric golgi complex 2)
- COLGALT2 (collagen beta(1-O)galactosyltransferase 2)
- COPB2 (coat protein complex I subunit beta 2)
- CRBN (cereblon)
- CREB1 (cAMP responsive element binding protein 1)
- CRYGC (crystallin gamma C)
- CSRP1 (cysteine and glycine rich protein 1)
- CTSD (cathepsin D)
- CYB5R4 (cytochrome b5 reductase 4)
- CYFIP2 (cytoplasmic FMR1 interacting protein 2)
- DAZAP1 (DAZ associated protein 1)
- DCP1A (decapping mRNA 1A)
- DCPS (decapping enzyme, scavenger)
- DGCR8 (DGCR8 microprocessor complex subunit)
- DHX9 (DExH-box helicase 9)
- DNAH9 (dynein axonemal heavy chain 9)
- ECPAS (Ecm29 proteasome adaptor and scaffold)
- ENPP1 (ectonucleotide pyrophosphatase/phosphodiesterase 1)
- ERLIN1 (ER lipid raft associated 1)
- EVX1 (even-skipped homeobox 1)
- EXO5 (exonuclease 5)
- FAM114A2 (family with sequence similarity 114 member A2)
- FZR1 (fizzy and cell division cycle 20 related 1)
- H2BC8 (H2B clustered histone 8)
- HBS1L (HBS1 like translational GTPase)
- HDLBP (high density lipoprotein binding protein)
- HLA-DRA (major histocompatibility complex, class II, DR alpha)
- HOXD10 (homeobox D10)
- HRH3 (histamine receptor H3)
- IGFBP1 (insulin like growth factor binding protein 1)
- KIAA0319L (KIAA0319 like)
- LPGAT1 (lysophosphatidylglycerol acyltransferase 1)
- MYDGF (myeloid derived growth factor)
- NCK2 (NCK adaptor protein 2)
- NOP14-AS1 (NOP14 antisense RNA 1)
- NRG1 (neuregulin 1)
- NTRK2 (neurotrophic receptor tyrosine kinase 2)
- OR10J1 (olfactory receptor family 10 subfamily J member 1)
- PDE4DIP (phosphodiesterase 4D interacting protein)
- PIK3R4 (phosphoinositide-3-kinase regulatory subunit 4)
- RAB21 (RAB21, member RAS oncogene family)
- RAB27A (RAB27A, member RAS oncogene family)
- TNFRSF21 (TNF receptor superfamily member 21)
- TP53BP1 (tumor protein p53 binding protein 1)
- TXNL4B (thioredoxin like 4B)
